# BC-38-UW37_10uM

Organism: Homo sapiens
Source: Harmonizome dataset NIBR DRUG-seq U2OS MoA Box Gene Expression Profiles
Set type: drug perturbation
Association: gene-drug perturbation associations by differential expression of gene following drug perturbation
Measurement: gene expression by RNA-seq

Dose=10uM, Tyrosine, Tyrosine hydroxylase inhibitor targeting TH (Novartis, 6057)

Increased expression (2):
PPDPF, BUD31

Decreased expression (1):
FAM171A1

Link: https://pubchem.ncbi.nlm.nih.gov/compound/6057
